Organism: Homo sapiens
Source: Enrichr library RummaGEO DrugPerturbations 2025
Set type: genes differentially expressed after treatment with a drug or compound
Resource: https://rummageo.com/

Up-regulated or higher (576):
AARS1 SYT1 HNRNPL BCAP31 ADPRS PPCS MARS1 KLF4 TPD52 RPL22L1 MTIF2 TRAP1 LSM10 HDGFL2 CCDC57 RNF138 NAGK COX16 PPIA GRB2 PPRC1 MRPL14 PGP AS3MT FSTL3
SULF1 EIF4A1 NEIL2 COG4 SDC3 PEF1 ZNF24 TICAM1 RHPN2 GFUS SMAP2 NUP205 CCDC43 STAT3 KCTD20 RBCK1 TMEM138 AFG3L2 PRR11 TAF10 KTN1 PRKCA TFF1 KDF1 ATRX
CAV2 COX6C SSPN PPP4R1 TIMP1 MTDH ZNF768 ETV5 AGO2 ACLY PSMA7 BICDL1 SYNC NQO1 DNAJC8 MTBP ZER1 C12orf75 EAPP PPP1R8 RSL24D1 MED18 LY6E BAG6 CCNA2
C1orf216 HNRNPK SMC3 RIMS3 ERGIC2 MEAF6 WSB1 IBTK SNRPC RNF216 SCAF11 DUSP9 ABCD4 CLSPN INO80E ZFP69B CDC42EP4 CFAP36 PALM SMNDC1 RPS6KA3 NFYC ATP5F1A FAR1 SEZ6L2
DEGS2 OTUB1 ATAD3A HSPA5 MED11 SLC25A19 POLM RPS29 RFC4 NDUFS5 NCAPG2 TP53I13 VPS33A ZFP36L1 MRPL37 ATP6V1E2 UBB TOMM34 ZFP69 GSTZ1 PABPC1L BIN3 PTPRU CRBN NUP107
RBM25 NPPC NACC1 KAT2A PITPNC1 ZMYM6 SMAD4 OGG1 LUC7L3 RACGAP1 FZR1 MRPL58 CHRAC1 GSTO1 SMIM12 KMT5A KCNK6 CCDC85B POLR2L EGR3 TBC1D13 NFS1 PPT1 PGR USP3
RPL23 KHDRBS1 CHMP1A PPIH ZMYM4 PCSK1N TNFAIP1 BSDC1 TEAD4 TMEM205 MYH10 DGUOK MAP3K3 MRPL13 UHRF1 CEP76 INPP5B ATF7 TRAPPC3 MOCOS TTC9 SIMC1 DPY30 RPL26 ICA1
ZSCAN30 KPNA2 LBHD1 C1orf122 VMA22 RPS16 NAMPT UNC13D HDAC1 PXMP2 CCDC28B MED6 NTN1 MAZ FBXO3 SQLE SDF2 RPS20 FIS1 COPB1 FBRS CCNT1 FN3KRP MGP CCNL2
RPL8 HPS6 EIF3I RRAGC ELOF1 LMAN2 COL16A1 SAFB2 EIF1 ATP5IF1 CREBL2 FEM1C FAM131A UTP11 RPL9 NFKBIB GMEB1 SP8 ATIC EIF3K FABP5 MRPL23 THRAP3 PDCD4 EIF4A2
HAUS7 ZC3H12A SEC14L2 SSU72 ZNF684 RAD23B NUCB1 PNO1 PRKAR1A SLX9 RPS17 SAP30BP PPP6R2 MRPL38 SPTSSB APAF1 ADCY6 CHCHD4 YTHDF2 VKORC1L1 SNRNP40 TRMU ZNF397 MTFP1 THOP1
TBCD PLBD1 IRAK1 TKFC TWF1 APOLD1 FKBP8 SNX9 BAZ1B TRNAU1AP ZSCAN20 NDUFA9 AMZ2 CCDC71L PDHA1 ZFHX3 TMEM161A LDHD ATP5ME UBE2K TAF12 CTDP1 DRAP1 ERH TK1
TMPRSS3 H3-3B SERINC2 SETD1B IFT46 ATAD3B IER3IP1 DENR POLR1B FKBP9 S100PBP NAE1 ZNF688 TNK2 RPS10 RPS9 C11orf24 COA4 MAGT1 MAP3K9 TPCN2 TAOK2 OGA PCCA MNMIP1
CAND1 NCOA3 HSPBP1 MRGBP CCDC47 GCLC PABPC1 MECR MARCKSL1 ZNF362 ATP5MK NTAQ1 SLC12A9 YBX1 CACNG4 EHMT2 SENP3 CPNE7 PPP6R3 HSBP1 PSMB2 SLC25A42 RPL13A BECN1 IER5L
RNF126 RAD21 NAT9 CISD2 SRSF2 COL9A2 TPBG NDUFC2-KCTD14 EEF1D GALNT1 COA3 TPD52L1 ZNF639 MRPL42 RBBP4 CSPP1 SMARCD2 HIRIP3 CYB5R3 RCC1 TINCR PPP1CA DDN TLK2 PRG2
HSPA2 VPS8 TMEM97 GALNT3 NUDT22 GNAQ XRCC3 MRPL48 PTPRS ANGEL1 ASCL2 SHMT1 TTC19 CAP1 PSMD7 DEPTOR DNAJC4 CENPX ITPK1 SF3A3 ZNF689 SLC22A25 DTNA EXT1 TSSC4
SIPA1L1 SFPQ KDM4B BCAS3 TLE5 MKS1 CHMP1B UBXN6 CDCA8 CABLES1 ZCCHC17 RNF13 SLC61A1 SH3D19 VRK1 BTBD6 U2SURP PSMC5 SIRAL2 NHSL3 RERG HSF1 SRSF5 RCAN2 GTSE1
PFAS DSCC1 MEMO1 RAB5C COLGALT1 SSH1 ECSIT POLR2H DDX19A FECH DDX42 STK40 NLK SMARCA4 ZMYM1 METTL2B CBX5 NKAIN1 MRPS24 CDK11A KPNA6 RPL15 RLF HSP90B1 CYBA
TRIB1 ZNF593 CCZ1B YWHAH PHC2 PGCKA1 SIRT6 GPBP1 TIMM50 MRPS15 TXLNA PMS2 EML1 SCRIB PNPT1 BCDIN3D CD151 EXO5 HSPA1B RPL7 ADGRB2 TEAD1 PARN PARD6G KRABD2
CCDC85C LDLR P4HB TCEA1 CITED4 PPM1B WDR13 IMP4 CHAF1A PGAM4 SACK1H IGFBP4 ESPL1 MYCBP ZDHHC12 C11orf98 TBC1D5 TRAF4 ITPR2 KXD1 COG5 RPL38 IKBIP ITGB4 NOM1
ADAP1 FAM120A SNF8 UTP23 LRRC23 LOC112694756 AKIRIN1 ASB6 BCL7B NPC2 TMPO NME2 LSM4 KATNAL2 AK2 PABPC4 HDAC2 ANP32B MNX1 XRCC6 WDR33 SRSF4 B4GALNT4 FCF1 EPB41
PFN1 NUDC CSNK1D CTPS1 HRAS ELP2 IDS MRPS35 GALK1 TSEN54 SLC35E2B RHOBTB2 PUM1 TVP23C-CDRT4 SFR1 ENO2 RPL27 HOOK2 NMD3 ATXN10 TSLIG1 NDUFV1 PPP4C APPBP2 KIAA0319L
KRT19 NR1D2 GNL2 PHACTR4 TMEM234 SNRNP70 TMEM54 RPL36A RNF19B SLC35E3 ALYREF TIPE1 PREB ZBTB7A ZNF236 EMG1 MAP7D1 PCDHB11 NDUFA12 YARS1 MACF1 DCAF7 OGFR RPS19 CACNB3
CCDC92 SPSB2 ANXA7 CNNM2 RPS3 COX8A GRIK3 TRIM65 ZMPSTE24 PTP4A2 IQCC SNRPF PITHD1 TMEM200B SUMO2 RBIS RAB40B TMBIM4 CEP83 RAB21 TMEM39B RPL7A SLC39A6 CCNK TRIM62
RPL41

Down-regulated or lower (107):
AJUBA, ALDH4A1, ARHGEF10L, ARHGEF16, ARID1A, ARL5A, ASAP3, ATP13A2, ATP5F1B, ATP5F1E, ATXN7, AXIN1, BANF1, BCAS4, BCOR, CALR, CD24, CENPB, CEP85, CRYBG2, CSK, CTSD, DDX27, DNAJC16, DYNLL1,
E2F2, EFHD2, EIF2S3, EPHA8, EPN1, ERRFI1, ESPN, FAU, FBRSL1, FKBP1A, FLNA, FLNB, FUCA1, GALE, GAPDH, GNAS, GNB1, GRHL3, H2AX, HNRNPA2B1, HNRNPC, HNRNPUL1, HSPD1, HSPH1, KAZN,
KCNAB2, KLHL21, KRT18, KRT8, LRPPRC, LTBP1, LUZP1, LYPLA2, MAN1C1, MAP3K6, MEGF6, MFN2, MLEC, MUL1, MYBL2, MYH9, NCK2, NPHP4, OTUD3, PANK4, PDIA4, PFDN4, PLEKHG5, PLEKHM2, PPDPF,
PRDM16, PREX1, PRMT5, PRXL2B, PSMB5, PSMD6, PTMA, PXDN, RALY, RANBP2, RAP1GAP, RBM15, RERE, RNF10, RPL39, SCAF1, SELENON, SKI, SLC2A4RG, SLC7A5, SNRNP200, SOX12, SP3, SPSB1, TAGLN,
TMBIM6, TPRG1L, TRIM28, UNC93B1, VPS51, ZBTB40, ZNF436

Gene set: GSE190384,GSE190386 2 V 4 FULVESTRANT HUMAN
Study: GSE190384, GSE190386
